Organism: Homo sapiens
Source: Harmonizome dataset Tahoe Therapeutics Tahoe 100M Perturbation Atlas
Set type: drug perturbation
Association: gene-drug perturbation associations by differential expression of gene following drug perturbation
Measurement: gene expression by RNA-seq

Increased expression (100):
AKAP12, FMN1, FN1, GBE1, IMMP2L, SREBF2, HSPA5, FNDC3B, KAZN, PPFIA1, LINGO2, COPA, CTNNA1, DST, CAMTA1, TXNRD1, GNAI3, UBR4, SPAG9, ABI1, GOLGB1, NBAS, MSN, GOLGA4, DLGAP1,
VCL, FRMD4A, GDAP2, ADAM17, SLC25A26, XRCC6, ABL2, ZFYVE16, VMP1, TFG, PEA15, NCKAP1, IL1RAP, ZNF654, YEATS2, RB1CC1, LAMP2, CLIP4, PSME4, NGLY1, PRELID2, CLTC, NFE2L1, EPS8, EP300,
CD55, SRRM2, FER, CEP70, PEX5L, HIPK3, DCBLD2, TRIQK, BRAF, CLIC4, GORASP2, ELL2, USP32, THOC2, LTN1, MON2, GAN, IL1RAPL1, MARCHF1, SFTPA2, TTC17, MMAB, HUWE1, FNIP1, TMEM39A,
MYH9, PCLO, FHIT, PPP2R3A, PTPRM, PMM2, DENND4A, UBE2H, UMAD1, CEP95, ARFGEF2, PTPN1, AHCTF1, IL6ST, PIK3C2A, AFF4, NF1, ZNF697, RPS6KC1, UBE2E1, VPS41, ETNK1, KPNA4, RASAL2, TPTEP2-CSNK1E

Decreased expression (100):
- VIM (vimentin)
- HSP90AA1 (heat shock protein 90 alpha family class A member 1)
- GAPDH (glyceraldehyde-3-phosphate dehydrogenase)
- MT2A (metallothionein 2A)
- NLGN1 (neuroligin 1)
- RPS6 (ribosomal protein S6)
- TMSB10 (thymosin beta 10)
- RPLP1 (ribosomal protein lateral stalk subunit P1)
- PTMA (prothymosin alpha)
- RPS3 (ribosomal protein S3)
- HSP90AB1 (heat shock protein 90 alpha family class B member 1)
- PFKFB4 (6-phosphofructo-2-kinase/fructose-2,6-biphosphatase 4)
- CCND1 (cyclin D1)
- RPL23 (ribosomal protein L23)
- FTL (ferritin light chain)
- PKM (pyruvate kinase M1/2)
- NAP1L1 (nucleosome assembly protein 1 like 1)
- CENPF (centromere protein F)
- ENO1 (enolase 1)
- B2M (beta-2-microglobulin)
- RPS8 (ribosomal protein S8)
- SERPINA3 (serpin family A member 3)
- HNRNPA2B1 (heterogeneous nuclear ribonucleoprotein A2/B1)
- ERO1A (endoplasmic reticulum oxidoreductase 1 alpha)
- HSP90B1 (heat shock protein 90 beta family member 1)
- RPL34 (ribosomal protein L34)
- RPL35A (ribosomal protein L35a)
- RPLP2 (ribosomal protein lateral stalk subunit P2)
- RPL31 (ribosomal protein L31)
- LITAF (lipopolysaccharide induced TNF factor)
- PARP14 (poly(ADP-ribose) polymerase family member 14)
- MARCKS (myristoylated alanine rich protein kinase C substrate)
- LMNA (lamin A/C)
- IGF1R (insulin like growth factor 1 receptor)
- TPT1 (tumor protein, translationally-controlled 1)
- RACK1 (receptor for activated C kinase 1)
- HSPD1 (heat shock protein family D (Hsp60) member 1)
- RPL32 (ribosomal protein L32)
- RPS23 (ribosomal protein S23)
- NDRG1 (N-myc downstream regulated 1)
- RPL36 (ribosomal protein L36)
- SEPTIN7 (septin 7)
- NUCKS1 (nuclear casein kinase and cyclin dependent kinase substrate 1)
- RPS19 (ribosomal protein S19)
- KPNB1 (karyopherin subunit beta 1)
- SMC4 (structural maintenance of chromosomes 4)
- RPS29 (ribosomal protein S29)
- SQSTM1 (sequestosome 1)
- KTN1 (kinectin 1)
- RPL37A (ribosomal protein L37a)
- IFI6 (interferon alpha inducible protein 6)
- LOC112694756 (uncharaterized LOC112694756)
- TMTC2 (transmembrane O-mannosyltransferase targeting cadherins 2)
- SERPINE2 (serpin family E member 2)
- NRG3 (neuregulin 3)
- RPS21 (ribosomal protein S21)
- RPL19 (ribosomal protein L19)
- CTNNB1 (catenin beta 1)
- RPS20 (ribosomal protein S20)
- TOP2A (DNA topoisomerase II alpha)
- RPS24 (ribosomal protein S24)
- RPL5 (ribosomal protein L5)
- CDK6 (cyclin dependent kinase 6)
- RPL36A (ribosomal protein L36a)
- RPL38 (ribosomal protein L38)
- CANX (calnexin)
- EIF1 (eukaryotic translation initiation factor 1)
- RPS4X (ribosomal protein S4 X-linked)
- RPS13 (ribosomal protein S13)
- ANXA2 (annexin A2)
- IFI44L (interferon induced protein 44 like)
- RPL11 (ribosomal protein L11)
- RNF213 (ring finger protein 213)
- SP100 (SP100 nuclear body protein)
- HLA-B (major histocompatibility complex, class I, B)
- CCT6A (chaperonin containing TCP1 subunit 6A)
- MAML3 (mastermind like transcriptional coactivator 3)
- RUNX1 (RUNX family transcription factor 1)
- S100A9 (S100 calcium binding protein A9)
- RPS16 (ribosomal protein S16)
- GNAI2 (G protein subunit alpha i2)
- RPL30 (ribosomal protein L30)
- NAV2 (neuron navigator 2)
- HNRNPH1 (heterogeneous nuclear ribonucleoprotein H1)
- RPL27 (ribosomal protein L27)
- NAMPT (nicotinamide phosphoribosyltransferase)
- PRRC2C (proline rich coiled-coil 2C)
- SYNE2 (spectrin repeat containing nuclear envelope protein 2)
- CBX3 (chromobox 3)
- VDAC1 (voltage dependent anion channel 1)
- YWHAB (tyrosine 3-monooxygenase/tryptophan 5-monooxygenase activation protein beta)
- RPL37 (ribosomal protein L37)
- ARID1B (AT-rich interaction domain 1B)
- DSTN (destrin, actin depolymerizing factor)
- RPS14 (ribosomal protein S14)
- S100A6 (S100 calcium binding protein A6)
- ST13 (ST13 Hsp70 interacting protein)
- RPS27A (ribosomal protein S27a)
- DNAJA1 (DnaJ heat shock protein family (Hsp40) member A1)
- RPS12 (ribosomal protein S12)

Gene set: Omeprazole (sodium)_SK-MEL-2
Omeprazole (sodium) perturbation in SK-MEL-2 cell line (Tahoe Therapeutics)
